Set: EYA1
Species: Homo sapiens
Database: Harmonizome dataset CM4AI KOLF21J CRISPRi Gene Perturbation Atlas
Description: EYA transcriptional coactivator and phosphatase 1. This gene encodes a member of the eyes absent (EYA) family of proteins. The encoded protein may play a role in the developing kidney, branchial arches, eye, and ear. Mutations of this gene have been associated with branchiootorenal dysplasia syndrome, branchiootic syndrome, and sporadic cases of congenital cataracts and ocular anterior segment anomalies. A similar protein in mice can act as a transcriptional activator. Alternatively spliced transcript variants have been identified for this gene. [provided by RefSeq, Dec 2013] (NCBI Entrez Gene Database, 2138)
Set type: gene perturbation
Association: gene-gene perturbation associations by differential expression of gene A following perturbation of gene B
Measurement: gene expression by RNA-seq

Increased expression (180):
REEP1, NEU4, SLC30A4, ASB12, RAP2B, ADTRP, OSGIN1, DGAT2L6, MAGEA2, PRELP, CD209, IL22RA1, AKAP14, AKR7L, CHRNG, UCN, PDE6C, GSG1, PTGER4, PCDH8, TMPRSS12, SPDYE2B, ANGPTL5, NLRP3, GLB1L,
NPC1L1, C6orf58, TMEM184A, EPHB3, SLC10A6, NWD2, ABCA4, THEMIS, MUC20, SOWAHB, MOGAT3, HRH4, ZNF589, MYZAP, SLC2A7, RHCE, MCHR1, YIPF7, DDC, HAO2, STING1, CPHXL2, POU2AF3, TMEM225B, H3C14,
TBC1D3I, CSNK2A2IP, ACKR5, SPMAP1, C1QTNF9B, MYPN, XKR3, NTRK1, SYCP1, EFHB, OR5H6, PCDHA6, OAS3, CHRD, CYP2F1, TACSTD2, IAPP, MYH13, TAS1R2, PXDC1, HNF1B, C4orf50, ABO, LOC124906892, FGB,
FBP1, MKRN3, TAGAP, RTBDN, CLRN2, HHATL, C11orf91, SLC14A2, CTSF, TCEA3, F11, HAMP, CD27, CDH22, TREH, SNX31, UTS2R, C20orf144, AMN, PROK2, SFRP5, P2RX3, VWA3B, CCDC184, ANKRD53,
AGXT2, PCDHGA7, NTN5, ENTPD8, TBXA2R, RIBC2, MYLK2, CLCA2, AHRR, NUTM2F, NUTM2B, AMER2, ZNF831, MB, ROM1, FCER1G, CCDC177, ALPP, CHRM4, MZB1, PTGDR, NPPA, LGALS14, MBOAT4, C17orf107,
CCDC152, ALDH1L1, ABLIM3, POU4F3, GAGE10, LY6G6D, LRRFIP1, PLAT, DEUP1, SPATA18, MECOM, MAP2, PELO, GPC5, CNGA4, CNTROB, ZC3H7B, KIF13A, GJA4, SUSD2, KIF17, PHF10, FSD1, TRAF6, AGBL1,
METAP1D, SCYL3, FUZ, OTX1, FSIP2, NECAP2, RNF141, CALU, LINGO1, GTF2H2C, MGAT4B, C3, GPR176, CUEDC1, POLR1E, RDM1, MKRN1, NFXL1, CAT, ART5, TMEM18, GLE1, GADD45B, YDJC, ADAMTS13,
CINP, ACVR2B, VCPIP1, KIN, TIMMDC1

Decreased expression (93):
CHKA, AJUBA, VAMP5, KIF6, ASB16, ANKRD45, ZC2HC1C, H2AC12, PLEKHG4, ID4, H2AC13, FBXW10, CELA2B, ASCL3, GABRA1, CD36, CNTN2, RGPD1, MDM2, HIPK1, GALR3, STK31, TSHZ1, ZBTB42, EPCIP,
SYT15B, TENT5D, GARIN2, H4C2, CRACDL, MMD2, CFAP43, CBLN1, SPDYE6, SLC22A15, ZNF582, ADAMTS5, AHSG, KCNK15, APOB, EMILIN1, PCDHA11, LMOD2, ZFP92, SAMD5, BRDT, C10orf95, FOXO6, PADI4, TMEM100,
AOC2, SLC52A1, PCSK1, CFAP144, EEF1AKMT3, SLC25A48, FGF1, PTAR1, CDC42EP2, FAABTP, DNAJC25, NIPAL2, COLGALT1, RHEBL1, TRIM21, SLCO2A1, HHIPL1, SART3, OSER1, DPH6, PTRH2, CRYZ, CSTPP1, NUDT12, SPIN1,
TDRD12, SDR39U1, GDF15, ILRUN, ATP6V0A2, MXRA7, STXBP6, TTBK2, UBE2F, ZNF2, ELMO3, PLCL1, ODAD4, PTTG1IP, SLC18A2, SSUH2, ADM, ATP6V1C1
